Tetracycline (hydrochloride)_NCI-H1792
Homo sapiens, Harmonizome dataset Tahoe Therapeutics Tahoe 100M Perturbation Atlas

Tetracycline (hydrochloride) perturbation in NCI-H1792 cell line (Tahoe Therapeutics)

Set type: drug perturbation
Association: gene-drug perturbation associations by differential expression of gene following drug perturbation
Measurement: gene expression by RNA-seq

Increased expression (100):
- NAMPT (nicotinamide phosphoribosyltransferase)
- ELL2 (elongation factor for RNA polymerase II 2)
- FNDC3B (fibronectin type III domain containing 3B)
- HIF1A (hypoxia inducible factor 1 subunit alpha)
- NPC1 (NPC intracellular cholesterol transporter 1)
- GPRC5A (G protein-coupled receptor class C group 5 member A)
- PDE4D (phosphodiesterase 4D)
- ABCA1 (ATP binding cassette subfamily A member 1)
- CD44 (CD44 molecule (IN blood group))
- RAD51B (RAD51 paralog B)
- GPC6 (glypican 6)
- ZEB2 (zinc finger E-box binding homeobox 2)
- RAB27B (RAB27B, member RAS oncogene family)
- ZMYND8 (zinc finger MYND-type containing 8)
- FAM13A (family with sequence similarity 13 member A)
- ADD3 (adducin 3)
- OSMR (oncostatin M receptor)
- EFNA5 (ephrin A5)
- FBXL13 (F-box and leucine rich repeat protein 13)
- SMAD3 (SMAD family member 3)
- ANGPTL4 (angiopoietin like 4)
- SERPINE1 (serpin family E member 1)
- ITGA2 (integrin subunit alpha 2)
- DOCK5 (dedicator of cytokinesis 5)
- SPRED2 (sprouty related EVH1 domain containing 2)
- DPYSL3 (dihydropyrimidinase like 3)
- PTPN12 (protein tyrosine phosphatase non-receptor type 12)
- PRELID2 (PRELI domain containing 2)
- EDIL3 (EGF like and discoidin domains 3)
- IMMP2L (inner mitochondrial membrane peptidase subunit 2)
- NAV2 (neuron navigator 2)
- EGFR (epidermal growth factor receptor)
- FLNB (filamin B)
- ESYT2 (extended synaptotagmin 2)
- ZNF292 (zinc finger protein 292)
- DAB2 (DAB adaptor protein 2)
- DCBLD2 (discoidin, CUB and LCCL domain containing 2)
- RB1CC1 (RB1 inducible coiled-coil 1)
- NRP1 (neuropilin 1)
- PELI1 (pellino E3 ubiquitin protein ligase 1)
- KLF7 (KLF transcription factor 7)
- ETV6 (ETS variant transcription factor 6)
- MAP4K4 (mitogen-activated protein kinase kinase kinase kinase 4)
- PPFIBP1 (PPFIB scaffold protein 1)
- PTPRR (protein tyrosine phosphatase receptor type R)
- MAML2 (mastermind like transcriptional coactivator 2)
- GPAT3 (glycerol-3-phosphate acyltransferase 3)
- JMJD1C (jumonji domain containing 1C)
- CDCP1 (CUB domain containing protein 1)
- AKAP12 (A-kinase anchoring protein 12)
- YEATS2 (YEATS domain containing 2)
- KMT2C (lysine methyltransferase 2C)
- ITGB1 (integrin subunit beta 1)
- HAS2 (hyaluronan synthase 2)
- USP34 (ubiquitin specific peptidase 34)
- LRRFIP1 (LRR binding FLII interacting protein 1)
- BABAM2 (BRISC and BRCA1 A complex member 2)
- CD109 (CD109 molecule)
- PFKP (phosphofructokinase, platelet)
- AKAP9 (A-kinase anchoring protein 9)
- IL6ST (interleukin 6 cytokine family signal transducer)
- FBXO32 (F-box protein 32)
- GALNT2 (polypeptide N-acetylgalactosaminyltransferase 2)
- KDM2A (lysine demethylase 2A)
- TBC1D15 (TBC1 domain family member 15)
- ITGAV (integrin subunit alpha V)
- VMP1 (vacuole membrane protein 1)
- MCL1 (MCL1 apoptosis regulator, BCL2 family member)
- NR3C1 (nuclear receptor subfamily 3 group C member 1)
- CDK19 (cyclin dependent kinase 19)
- SLTM (SAFB like transcription modulator)
- MYO1E (myosin IE)
- TGFBR2 (transforming growth factor beta receptor 2)
- TANC2 (tetratricopeptide repeat, ankyrin repeat and coiled-coil containing 2)
- RTN4 (reticulon 4)
- ENO1 (enolase 1)
- OGA (O-GlcNAcase)
- SPRED1 (sprouty related EVH1 domain containing 1)
- CHD1L (chromodomain helicase DNA binding protein 1 like)
- RUNX2 (RUNX family transcription factor 2)
- TBC1D5 (TBC1 domain family member 5)
- ATP13A3 (ATPase 13A3)
- ZBTB20 (zinc finger and BTB domain containing 20)
- UACA (uveal autoantigen with coiled-coil domains and ankyrin repeats)
- UBA6 (ubiquitin like modifier activating enzyme 6)
- TFPI (tissue factor pathway inhibitor)
- KLF6 (KLF transcription factor 6)
- MSN (moesin)
- CA12 (carbonic anhydrase 12)
- RUNX1 (RUNX family transcription factor 1)
- PDK3 (pyruvate dehydrogenase kinase 3)
- OS9 (OS9 endoplasmic reticulum lectin)
- PARP8 (poly(ADP-ribose) polymerase family member 8)
- AOPEP (aminopeptidase O (putative))
- PHF21A (PHD finger protein 21A)
- CDK17 (cyclin dependent kinase 17)
- HEG1 (heart development protein with EGF like domains 1)
- DYNC1H1 (dynein cytoplasmic 1 heavy chain 1)
- ESCO1 (establishment of sister chromatid cohesion N-acetyltransferase 1)
- RARB (retinoic acid receptor beta)

Decreased expression (100):
CXCL8, GAPDH, CDH13, ITPR1, IGFBP3, NRG1, HSPA5, MTSS1, STC1, VIM, CAMK1D, AGAP1, FAM20C, TFPI2, AADAC, PTGS2, ZSWIM6, NAP1L1, ABTB2, INTS6, RABGEF1, RAB1A, RPLP1, RPL35A, EIF1,
EFCAB13, SP100, MKLN1, CDK14, HSP90B1, SDK1, ARIH1, RPL34, FTL, BTG1, TMSB4X, TPT1, RPS8, VRK2, RPS6, PTMA, YBX1, EXT1, CACNA2D3, NEDD4L, IL1B, MARCKS, NLK, TGFB1, FBN1,
ERN1, SCD, PARD3, RPS24, DENND1A, NUMB, RPS19, FN1, UBE2E2, SOS1, RAB7A, SLC5A3, UBC, FRMD4A, GNB1, DNER, PEAK1, GFPT1, POTEF, LRRFIP2, RBPJ, GLIS3, RPS21, RPLP0, MAML3,
PRH1, MSRB3, PABPC1, MAGI2, IARS1, ASCC3, DMXL1, DENND4A, RPL32, ATG7, TMTC1, ZFAND3, RPS23, HMGA2, SSBP2, ACTG1, GNAS, PRRX1, GLCCI1, PTPRB, CTBP2, BCAT1, RCOR1, TAF1D, CP
